# AC-92-ZW28_1uM

Organism: Homo sapiens
Source: Harmonizome dataset NIBR DRUG-seq U2OS MoA Box Gene Expression Profiles
Set type: drug perturbation
Association: gene-drug perturbation associations by differential expression of gene following drug perturbation
Measurement: gene expression by RNA-seq

Dose=1uM (Novartis)

Increased expression (10):
RPL35, TIMM8B, EEF1D, RPL29, RPLP1, COX6B1, RPL37, CCNI, SERF2, MPG

Decreased expression (2):
- SEMA4B (semaphorin 4B)
- APLP2 (amyloid beta precursor like protein 2)
